# GSTK1

Organism: Homo sapiens
Source: CM4AI KOLF21J CRISPRi Gene Perturbation Atlas, Harmonizome

Up-regulated genes (199):
NMUR2, ROPN1B, KCNK9, TCP11, ZPLD1, CFAP99, HMGCS2, RHEX, TLR3, OLIG2, LMX1A, ASDURF, SRGAP2, DOHH, CPOX, CSNK2A2IP, NTSR1, GRN, PTH, GNGT2, IL18R1, PCDH8, KCNS1, SMC6, LST1,
FCN3, NFILZ, CD53, PCDHGB3, PABPC4, PHOSPHO2, SIAH3, MTDH, SKOR2, ZNF705B, SAMHD1, GP1BB, SEMA3G, CELA2A, ARHGAP22, TWIST1, TBX15, DMRTB1, WDR74, TPH1, FAM25A, TPSD1, CYP21A2, DIRAS2, VSIG8,
LINC02798, CALHM1, GC, HTR3C, DNAJC18, RASGEF1B, CYP4A22, MAN2B2, GPRASP3, TEX12, DQX1, C22orf39, SLC5A1, RIIAD1, EEF2, MAS1, CST11, SLC22A13, CCDC187, FBXL16, RPS15A, HLF, UQCRFS1, ASB9, IGF2BP2,
FRK, KCNA5, CCDC163, SLC22A24, MBOAT4, KLHDC1, F13B, LMF2, GDF7, PPEF2, GOLGA6D, CFAP61, NIPA2, ATP6V0D2, CCDC13, LRRC71, TRIM60, ARMCX5-GPRASP2, NOP56, LRRC56, PET100, MSANTD1, TEX53, TAS2R1, ROPN1,
MRPL53, SSTR1, NLRP14, GPS1, ADAM2, DNAH12, FOXG1, SELENOP, SPTBN4, LAPTM5, SUN3, CTNNA1, GDNF, DLX5, LAMTOR1, CMC2, SPDYE4, CELF6, RBP4, GIMAP4, P3H3, CEP120, TRIM47, PLA2G4E, DDOST,
TSGA13, SPAAR, FMC1, RPS28, KAZALD1, RPRM, CHRNA10, BARHL1, WNT7B, GJB3, TCN1, TYROBP, CTSF, MRPL18, GRIN1, ZNF257, USP17L2, MMEL1, SNAP23, ZNF174, LOC124900192, SHISA3, PDZRN4, CEP20, ITGAD,
ABCB8, OR51A4, CFAP299, H3C13, APOB, HKDC1, KRT3, SYCP2, SPATA31F1, OR11G2, LHB, UBL5, DHRS9, ITK, GNAT3, C1QTNF9, HHLA2, LOC124906892, GALNT5, OC90, MROH2A, CHAD, ARL14EPL, ITPKA, PLA1A,
SLC22A9, AVPR2, ULBP3, DDI1, OTC, F7, TTC34, DDX53, MOGAT3, SEMA3A, HMGB1, SH2D4B, HNF1B, TLX3, XKRX, CHI3L1, CAPN9, OR1R1, AK5, TNFRSF11B, OR52K1, MUC20, SIX2, PITX3
